Organism: Homo sapiens
Source: Harmonizome dataset CMAP Signatures of Differentially Expressed Genes for Small Molecules
Set type: small molecule perturbation
Association: gene-small molecule associations by differential expression of gene following small molecule perturbation
Measurement: gene expression by microarray

Increased expression (99):
CUX1, SAG, SETD1B, RFPL3S, AP2A2, MFSD11, DIDO1, RAB31, NPDC1, ATP2C1, CHD3, ASPH, RUSF1, GM2A, ACTG2, HTT, CCN3, DUSP6, BEX1, RPS6KA6, JMJD6, HMGA2, KRAS, PDZK1, ITGB5,
SERPINB2, ABCF2, PRLH, TAF9B, SCG5, HOXA9, TBC1D9B, TNFAIP3, COPA, COL21A1, DDX54, DPP4, HOXA10, DGAT1, TPMT, UCP2, GART, CSPG5, URM1, KIAA0319L, ITPR2, UPF3A, ZBTB1, CACNG4, B9D1,
SPATS2L, ACTC1, RAB2A, S100A11, HOXA11, APBA2, TIPARP, LOC157562, WLS, HOXB2, SPAG16, SLC48A1, CYP27A1, PI3, CATSPERZ, BCCIP, RBKS, TMEM161A, SELENOP, SLC30A5, ADK, CELF1, KLF6, COL13A1, PGAP6,
XPNPEP3, AHCYL2, CORO1B, OLFML3, APOLD1, SFPQ, FAXDC2, BCL2L1, LSM4, GNAQ, SAT1, TFPI2, ZFP36L1, BTBD18, ABCC3, MAGEA6, TCF4, ZNF580, IDI2-AS1, STAC, GTPBP4, SEC63, ZC3H7B, GUCA1B

Decreased expression (100):
ADRB2, AHR, ALKBH1, ARHGAP12, ARID5B, ARL4A, ARMC7, BTG1, CASP3, CCN2, CDK7, CDKN2AIP, CHD1, CHST15, CLDN4, COA7, CROCCP2, CSTF1, DBF4, DTL, DUSP11, E2F6, EIF2AK3, ERCC6L, ETAA1,
FADD, FBXL14, FBXO34, FEM1C, FOXD1, FRAT2, GNE, GPR87, GSPT2, GTF2B, HAUS3, HERPUD1, HILPDA, ID3, IFRD1, INAVA, ING3, JADE1, KBTBD2, KDM3A, KIN, KMT5B, LEMD3, LHFPL2, LPAR6,
MED17, MED23, MEPCE, MGA, MORC3, NDST2, NRBF2, OXSM, PAXIP1, PFKFB3, PLEKHF2, PMM2, POLD3, PPM1D, PPP1R10, PTRH2, RBM4B, RBM7, RIOX1, RNF111, RNF139, RSBN1, S100PBP, SCAF8, SCO2,
SIRT1, SLC19A2, SLC38A2, SLC61A1, SYBU, SYNRG, TAF5, TBPL1, TGDS, TMEM186, TOB1, TRIM13, TWIST1, TYW2, URB2, WDR5B, ZBED5, ZC3H4, ZCCHC2, ZNF212, ZNF274, ZNF365, ZNF443, ZNF468, ZNF85

Set: alsterpaullone-7078
